Klf5 KO mouse GSE58719 sample 2318
Mus musculus, Enrichr library Gene Perturbations from GEO

Study: GSE58719
Set type: genes differentially expressed after knockdown, knockout, mutation or overexpression of the named gene
Resource: http://www.ncbi.nlm.nih.gov/geo/

Up-regulated or higher (246):
Rimklb, Rgs4, Aoc1l3, A2m, Cxcl2, Slc16a12, Stc2, R3hdml, Mug1, Pak6, Qpct, Hc, LOC637260, Slc7a8, Asrgl1, H2-Ea, Fndc5, Ceacam13, Ccl3, Krtap3-3, H2bc6, Slc25a43, Chi3l1, Bhlha15, Nat8f6,
Nxpe4, Slitrk6, Igkv1-135, Hdac9, Hey1, Kdelr3, Prr9, Ighv3-6, Cntfr, Serpine1, Amotl1, Zfp697, Ppp1r3c, Agtr1a, Tnc, Nav3, Eci3, Rgs5, 1700072H12Rik, Pbsn, Ccbe1, Stfa1, Ero1b, Papss2, Ctnnal1,
Spp1, Steap4, D7Ertd443e, Nrn1, Lrrc52, Tac1, Clec4n, Cpne5, Mir181b-1, Spink14, Scgb1b27, Lrrc75b, Mug3-ps, Plod2, Svs6, Cd80, Defb1, Spon1, Mug2, Scnn1b, Bok, Fam184a, Aldh1a1, Ggta1, Ttc7b,
Slc16a10, Gpr15lg, Eif4ebp1, Psg27, Sema3a, Ccl20, Igkv6-15, Crabp1, Semg1, 9530002B09Rik, Camk2b, Psg18, Htr2b, D030018L15Rik, Raver2, Spink6, Abo, Ca3, LHFP, Il1a, Lrrc32, Spink1, Tiaf2, Pycr1, Sbp,
Cdhr1, BC100530, Lpo, Sstr2, Caln1, Spink5, Tbc1d24, Acod1, Doc2b, Steap1, Slc26a4, Padi2, Pla1a, Svs4, Obp2a, Aldh1a2, Adora2b, Sbpl, Cutal, Piezo2, Klf8, Ank, Olr1, Kcnn4, Scgb2b27,
Chrm3, Chodl, Erbb4, Rasl11b, Slc6a2, Prss53, Cntnap2, Dact1, Trf, Fhl5, Slc1a2, Sytl5, Cyp7b1, Serpina1c, Shisa2, Myo7b, Mela, Smr2, Dgkh, Nat8f7, Tdrd5, Duoxa1, Aldh6a1, Bmpr1b, LOC100048884,
Wfdc8, Svs3a, Clca2, Clec4d, Serpina1b, Pknox2, Gc, Mup7, Ccl28, Cdcp3, Ppbp, Hnf4a, Ttr, Azgp1, Mia, Tmem108, Ddo, Cited1, Scgb2b26, Gcnt4, Onecut2, Lyz3, Trpv6, Derl3, Mup3,
Gstm6, Aqp9, Tacr3, Masp2, Slc22a1, Ccnd2, Angptl2, Gzmc, Nxpe2, Cbs, Cfap69, Phlda2, Ednrb, Col10a1, Slc9a2, Ceacam10, Fabp5, Cyp2e1, Adh6a, Clca1, Mup2, Gpnmb, Psg25, Ankfn1, Gja1,
Atp6v0d2, Ica1l, Tex24, Rxrg, Mmp13, Tenm4, Ceacam20, Egf, Trem1, Prlr, Aass, Defb50, Pate4, Ugt2b35, Palmd, Msr1, Col15a1, H60b, Cyp3a57, Nkx3-1, Kng2, Clec4e, Cym, Cad, Eppin,
Sva, LOC100504608, Adgra1, S1pr3, Wfdc3, Rgs2, 4833422C13Rik, Fah, Abhd3, Cldn34c1, Ranbp17, Mmp12, Mme, Acnat1, Tm4sf4, St3gal4, Cpn1, Arg1, P4ha3, Coro6, Ggt1

Down-regulated or lower (353):
Scnn1a, Igsf9b, Upk2, Tacstd2, BC030870, Ano9, Ppp1r9a, Sympk, Ptprz1, Msln, L1cam, Tnfrsf19, Wfdc2, Plac9, Vsig1, Lepr, Tff3, Gpa33, Cdhr5, Tspan8, Wnt4, Actg2, Gsto1, AI427809, Lrrc26,
Kcnh2, Slco1a5, Zfp467, Mcoln2, Fzd3, Fam107a, Sox2, Pllp, F3, Muc19, Npr3, Retnla, Ckmt1, LOC435333, 2310007H11Rik, Sestd1, Chic1, Dcxr, Fut9, Mgat3, S100a14, Serpinb11, Ern2, Sv2c, Scg3,
Dgkb, Cers3, Naip5, Sh3gl2, Sh2d4a, Homer2, Mir145a, Mecom, Lypd8, Abcg5, Aspa, Synpo2, Ncam2, B3galt2, Mroh4, Ank2, Abca8b, Fgfr3, Xlr5a, Prss32, Chga, Vip, Dgat2, Hpse, Tmc5,
Zfp268, Gm13648, Klf5, Mkrn2os, Prph, Arhgef4, Dsg3, Chrna3, Prom1, Krt23, Slc12a8, Tnxb, Itprid1, G530012D18Rik, Sowaha, Tmie, Ms4a8a, Golm1, Hsd17b14, Smgc, Rab3c, Uchl1, Snord116, Gsdmc, Chad,
Hhip, Ltf, Ttll6, Nmur2, Camk1d, 5730507C01Rik, Prodh, Gm11545, Gpc3, Epha4, B3gnt3, 2200002D01Rik, Tmprss4, Ly6d, Tesc, Atoh1, Ppargc1b, Peg3, P2rx1, Zfp872, Syt16, Snap25, Ffar4, Stmn2, Tnfsf10,
Crybg2, Tnfaip8, Ttc22, Asb11, Hmgcs2, Itpr2, Mab21l4, Nos1, Sval1, Tnip3, Rasgef1a, Rit2, Hnf4g, Sult1e1, Crnde, Cpxm2, Ces2g, Fut8, Cd14, Psca, Reg3g, Gp2, Zfp982, Clip4, Arhgap40,
9030619P08Rik, Gpr83, Muc5b, Apol7a, Pde8b, Dhrs9, Trim31, Efhd1, Sp110, Smpd3, Galnt5, Spock2, Ces1d, Pglyrp1, Klk1b21, Clca1, Rab6b, Pcp4l1, Paqr6, Krt4, Rtn1, Reg4, Cnn1, Efemp1, Gmds,
Ugt8a, Fa2h, Kcne3, Ptges, Cd200r3, Iigp1c, Muc13, Snhg11, Myl9, Mela, Gabrp, Tprn, Cfap20dc, Strip2, Tox3, Erln, Inmt, Cadps, Cracr2a, Abcg8, Fcgbpl1, Krt7, Mal, Arl14, Kcne4,
Hif3a, BC005685, Snord115, Sult1c2, Gsta4, Cyp2f2, Hsh2d, Gm1965, Slc39a4, Catspere2, Naip7, Gprc5a, Mir31, Muc20, Pparg, Sh3rf2, Cbr2, Slc24a3, Sprr2a1, Ppp1r1b, Spats2l, Aldh3b2, Best2, Tc2n, Npnt,
Ca1, Capn8, St6galnac2, Csprs, Capn5, Syt8, Fbp2, Ccnjl, BC025446, Nt5dc3, Kcnq1, Ttll7, Mst1r, Or8c15, Ctse, Gm12888, Reep6, Slc35g2, Cd200r2, Hsd11b2, Cdh19, Lynx1, Plcxd3, Rnf150, Kctd12b,
Acacb, Duxbl1, Omp, Zfp185, Engase, Cnksr2, Por, Agt, Gsta3, Tst, BC018473, Xkr4, Gsdmc2, Slc7a14, Qsox1, Napepld, Myh11, Kif19a, Psapl1, Atp2a3, Klk1b11, Susd4, Tbx1, Ripply3, Syt1,
Gata2, Naip1, Spire2, Adam28, St6galnac1, Pcp4, Olfm4, Slc10a4-ps, Acsm3, Fbxo44, Spock3, Slc37a1, B3galt5, Gsn, Muc2, Mall, Igfbp2, Sack1e, Fam3b, Kcnh6, Gm7609, Hepacam2, Rab27a, Rbfox3, Ascl1,
Elf3, Necab1, Styk1, Htr3a, Rdh16, Rapgefl1, Enpp2, Sorbs1, Fer1l4, Fabp7, Clcn2, Cmbl, Lgi1, Muc4, Lgals12, Armh4, Tspan2, Elfn1, Gldc, 9930012K11Rik, Hgfac, Gng3, S100a6, Nefl, Capn13,
Casp1, Gsdmc4, Galnt4, Gnao1, Creb3l4, Dbh, Syp, Tmeff2, Myocd, Syn2, Vat1l, Cyp2b10, Upk1b, Tppp3, Epb41l3, Gm6020, Ret, Abca8a, Adra2a, Sema3c, Col25a1, Sp140l1, Klk1, Tmprss2, Prss27,
Muc1, Galnt7, Lypd8l
